Gene set: CRCGN008_HEPG2_24H:K21
Species: Homo sapiens
Database: Harmonizome dataset Carcinogenome Chemical Perturbation Carcinogenicity Signatures
Description: clofibrate 5.43 um perturbation at 24 h in HEPG2 (Carcinogenome)
Set type: small molecule perturbation
Association: gene-small molecule perturbation associations by differential expression of gene following small molecule perturbation
Measurement: gene expression by L1000 assay

Increased expression (28):
- ADGRE5 (adhesion G protein-coupled receptor E5)
- CHMP6 (charged multivesicular body protein 6)
- JADE2 (jade family PHD finger 2)
- MYLK (myosin light chain kinase)
- SQOR (sulfide quinone oxidoreductase)
- GNAI1 (G protein subunit alpha i1)
- SSBP2 (single stranded DNA binding protein 2)
- PRR15L (proline rich 15 like)
- CYCS (cytochrome c, somatic)
- IKBKE (inhibitor of nuclear factor kappa B kinase subunit epsilon)
- BIRC2 (baculoviral IAP repeat containing 2)
- PAF1 (PAF1 component of Paf1/RNA polymerase II complex)
- EPHA3 (EPH receptor A3)
- SFTPB (surfactant protein B)
- KDM5A (lysine demethylase 5A)
- LPAR2 (lysophosphatidic acid receptor 2)
- CHN1 (chimerin 1)
- CTSL (cathepsin L)
- SKIC2 (SKI2 subunit of superkiller complex)
- RRS1 (regulator of ribosome synthesis 1)
- BPHL (biphenyl hydrolase like)
- HTN3 (histatin 3)
- PAFAH1B3 (platelet activating factor acetylhydrolase 1b catalytic subunit 3)
- HTN1 (histatin 1)
- ZNF589 (zinc finger protein 589)
- IKZF1 (IKAROS family zinc finger 1)
- SMR3B (submaxillary gland androgen regulated protein 3B)
- SMR3A (submaxillary gland androgen regulated protein 3A)

Decreased expression (26):
LDHD, ZNF586, MRPS2, HERPUD1, KDM3A, CASP7, LAP3, IARS2, PCNA, DHRS7, CD320, FGFR4, RGS2, ERBB2, ALDH7A1, PCK1, FIS1, OXA1L, RNF167, SAP130, PRPF4, KHDC4, ETS1, HLX, SYNGAP1,
NRIP1
